Organism: Homo sapiens
Source: Harmonizome dataset Tahoe Therapeutics Tahoe 100M Perturbation Atlas
Set type: drug perturbation
Association: gene-drug perturbation associations by differential expression of gene following drug perturbation
Measurement: gene expression by RNA-seq

Increased expression (100):
- AKAP12 (A-kinase anchoring protein 12)
- THSD4 (thrombospondin type 1 domain containing 4)
- EEF2 (eukaryotic translation elongation factor 2)
- SMAD3 (SMAD family member 3)
- RAD51B (RAD51 paralog B)
- GRAMD1B (GRAM domain containing 1B)
- POTEF (POTE ankyrin domain family member F)
- TANC2 (tetratricopeptide repeat, ankyrin repeat and coiled-coil containing 2)
- ITPR2 (inositol 1,4,5-trisphosphate receptor type 2)
- HMGA2 (high mobility group AT-hook 2)
- IMMP2L (inner mitochondrial membrane peptidase subunit 2)
- EML4 (EMAP like 4)
- KCNMA1 (potassium calcium-activated channel subfamily M alpha 1)
- SRGAP1 (SLIT-ROBO Rho GTPase activating protein 1)
- TXNRD1 (thioredoxin reductase 1)
- KCNQ5 (potassium voltage-gated channel subfamily Q member 5)
- VMP1 (vacuole membrane protein 1)
- EGFR (epidermal growth factor receptor)
- PHLDB2 (pleckstrin homology like domain family B member 2)
- AHNAK (AHNAK nucleoprotein)
- PDE10A (phosphodiesterase 10A)
- TAS2R14 (taste 2 receptor member 14)
- EXOC4 (exocyst complex component 4)
- RNF213 (ring finger protein 213)
- RPL4 (ribosomal protein L4)
- CLIC1 (CLIC family member 1)
- MAP3K20 (mitogen-activated protein kinase kinase kinase 20)
- VCL (vinculin)
- KLF7 (KLF transcription factor 7)
- OSMR (oncostatin M receptor)
- KRT8 (keratin 8)
- PTPRF (protein tyrosine phosphatase receptor type F)
- SEMA3C (semaphorin 3C)
- LATS2 (large tumor suppressor kinase 2)
- TRIO (trio Rho guanine nucleotide exchange factor)
- PHF21A (PHD finger protein 21A)
- MMP12 (matrix metallopeptidase 12)
- EPAS1 (endothelial PAS domain protein 1)
- RFX7 (regulatory factor X7)
- STAT3 (signal transducer and activator of transcription 3)
- TBC1D5 (TBC1 domain family member 5)
- NCOA7 (nuclear receptor coactivator 7)
- COPA (coat protein complex I subunit alpha)
- PNPT1 (polyribonucleotide nucleotidyltransferase 1)
- ANKRD36 (ankyrin repeat domain 36)
- FAM13A (family with sequence similarity 13 member A)
- ZNF462 (zinc finger protein 462)
- RIGI (RNA sensor RIG-I)
- TFPI (tissue factor pathway inhibitor)
- PHLDA1 (pleckstrin homology like domain family A member 1)
- ASAP1 (ArfGAP with SH3 domain, ankyrin repeat and PH domain 1)
- BICD1 (BICD cargo adaptor 1)
- STAT1 (signal transducer and activator of transcription 1)
- EHBP1 (EH domain binding protein 1)
- SUPT3H (SPT3 homolog, SAGA and STAGA complex component)
- SLC4A7 (solute carrier family 4 member 7)
- PTPRN2 (protein tyrosine phosphatase receptor type N2)
- PHF14 (PHD finger protein 14)
- BASP1 (brain abundant membrane attached signal protein 1)
- TPM4 (tropomyosin 4)
- ADGRG6 (adhesion G protein-coupled receptor G6)
- NTSR1 (neurotensin receptor 1)
- FMNL2 (formin like 2)
- SEMA4B (semaphorin 4B)
- TUBB (tubulin beta class I)
- FNBP4 (formin binding protein 4)
- PLS3 (plastin 3)
- FGD6 (FYVE, RhoGEF and PH domain containing 6)
- RGS17 (regulator of G protein signaling 17)
- CRIM1 (cysteine rich transmembrane BMP regulator 1)
- ITSN1 (intersectin 1)
- TNFAIP8 (TNF alpha induced protein 8)
- PYGL (glycogen phosphorylase L)
- TRERF1 (transcriptional regulating factor 1)
- PITPNC1 (phosphatidylinositol transfer protein cytoplasmic 1)
- TAPBP (TAP binding protein)
- SMIM44 (small integral membrane protein 44)
- FNDC3B (fibronectin type III domain containing 3B)
- DYNC1H1 (dynein cytoplasmic 1 heavy chain 1)
- R3HDM2 (R3H domain containing 2)
- NFIA (nuclear factor I A)
- LPP (LIM domain containing preferred translocation partner in lipoma)
- RHBDD1 (rhomboid domain containing 1)
- ARB2A (ARB2 cotranscriptional regulator A)
- LOXL2 (lysyl oxidase like 2)
- BRAF (B-Raf proto-oncogene, serine/threonine kinase)
- SHC1 (SHC adaptor protein 1)
- ANP32E (acidic nuclear phosphoprotein 32 family member E)
- MYOF (myoferlin)
- SRBD1 (S1 RNA binding domain 1)
- NVL (nuclear VCP like)
- MSI2 (musashi RNA binding protein 2)
- PFKP (phosphofructokinase, platelet)
- BHLHE40 (basic helix-loop-helix family member e40)
- EFR3A (EFR3 homolog A)
- ZFP36L1 (ZFP36 like 1 zinc finger CCCH-type)
- ODF2L (outer dense fiber of sperm tails 2 like)
- SMURF2 (SMAD specific E3 ubiquitin protein ligase 2)
- ZMYND8 (zinc finger MYND-type containing 8)
- MTHFD2 (methylenetetrahydrofolate dehydrogenase (NADP+ dependent) 2, methenyltetrahydrofolate cyclohydrolase)

Decreased expression (100):
- TFPI2 (tissue factor pathway inhibitor 2)
- KTN1 (kinectin 1)
- HSP90AB1 (heat shock protein 90 alpha family class B member 1)
- GAPDH (glyceraldehyde-3-phosphate dehydrogenase)
- HSP90B1 (heat shock protein 90 beta family member 1)
- PTMA (prothymosin alpha)
- HNRNPA2B1 (heterogeneous nuclear ribonucleoprotein A2/B1)
- YBX3 (Y-box binding protein 3)
- NIPBL (NIPBL cohesin loading factor)
- NPM1 (nucleophosmin 1)
- WNK1 (WNK lysine deficient protein kinase 1)
- RBM39 (RNA binding motif protein 39)
- RPL37A (ribosomal protein L37a)
- RPS8 (ribosomal protein S8)
- RPL37 (ribosomal protein L37)
- RPS12 (ribosomal protein S12)
- RPL38 (ribosomal protein L38)
- RTN4 (reticulon 4)
- RPL26 (ribosomal protein L26)
- RPS2 (ribosomal protein S2)
- TPI1 (triosephosphate isomerase 1)
- CALM2 (calmodulin 2)
- TMSB10 (thymosin beta 10)
- HSPA5 (heat shock protein family A (Hsp70) member 5)
- ZFAND3 (zinc finger AN1-type containing 3)
- HNRNPU (heterogeneous nuclear ribonucleoprotein U)
- SLC2A3 (solute carrier family 2 member 3)
- STK4 (serine/threonine kinase 4)
- SEPTIN7 (septin 7)
- DNAJA1 (DnaJ heat shock protein family (Hsp40) member A1)
- RPS6 (ribosomal protein S6)
- PRRC2C (proline rich coiled-coil 2C)
- RPS19 (ribosomal protein S19)
- RB1CC1 (RB1 inducible coiled-coil 1)
- TAX1BP1 (Tax1 binding protein 1)
- RPLP1 (ribosomal protein lateral stalk subunit P1)
- RPS3 (ribosomal protein S3)
- KPNA4 (karyopherin subunit alpha 4)
- RPS15 (ribosomal protein S15)
- RPS21 (ribosomal protein S21)
- TPT1 (tumor protein, translationally-controlled 1)
- RPL23 (ribosomal protein L23)
- RPL9 (ribosomal protein L9)
- RPL19 (ribosomal protein L19)
- CLTC (clathrin heavy chain)
- RPS10 (ribosomal protein S10)
- FBXO11 (F-box protein 11)
- HSP90AA1 (heat shock protein 90 alpha family class A member 1)
- YWHAB (tyrosine 3-monooxygenase/tryptophan 5-monooxygenase activation protein beta)
- RPL12 (ribosomal protein L12)
- PFDN2 (prefoldin subunit 2)
- NFAT5 (nuclear factor of activated T cells 5)
- RPLP0 (ribosomal protein lateral stalk subunit P0)
- CAMTA1 (calmodulin binding transcription activator 1)
- RPS29 (ribosomal protein S29)
- KDM3A (lysine demethylase 3A)
- PABPC1 (poly(A) binding protein cytoplasmic 1)
- MDGA2 (MAM domain containing glycosylphosphatidylinositol anchor 2)
- GOLGA4 (golgin A4)
- MORF4L2 (mortality factor 4 like 2)
- PPFIA1 (PPFI scaffold protein A1)
- RPLP2 (ribosomal protein lateral stalk subunit P2)
- ATP1B3 (ATPase Na+/K+ transporting subunit beta 3)
- GOLGB1 (golgin B1)
- NUFIP2 (nuclear FMR1 interacting protein 2)
- MCL1 (MCL1 apoptosis regulator, BCL2 family member)
- UBC (ubiquitin C)
- DDX5 (DEAD-box helicase 5)
- EIF4G2 (eukaryotic translation initiation factor 4 gamma 2)
- ANKRD12 (ankyrin repeat domain 12)
- LRRC23 (leucine rich repeat containing 23)
- MYL12B (myosin light chain 12B)
- RPL31 (ribosomal protein L31)
- HLA-B (major histocompatibility complex, class I, B)
- EIF1 (eukaryotic translation initiation factor 1)
- CAPZA1 (capping actin protein of muscle Z-line subunit alpha 1)
- BRD2 (bromodomain containing 2)
- PPP2R5E (protein phosphatase 2 regulatory subunit B'epsilon)
- WAC (WW domain containing adaptor with coiled-coil)
- NAP1L1 (nucleosome assembly protein 1 like 1)
- TPM3 (tropomyosin 3)
- PHIP (PHIP subunit of CUL4-Ring ligase complex)
- RPL36 (ribosomal protein L36)
- UBE2D3 (ubiquitin conjugating enzyme E2 D3)
- ARIH1 (ariadne RBR E3 ubiquitin protein ligase 1)
- PPP6R3 (protein phosphatase 6 regulatory subunit 3)
- RACK1 (receptor for activated C kinase 1)
- RPS17 (ribosomal protein S17)
- PPP1R12A (protein phosphatase 1 regulatory subunit 12A)
- GOLT1B (golgi transport 1B)
- RECQL (RecQ like helicase)
- YWHAZ (tyrosine 3-monooxygenase/tryptophan 5-monooxygenase activation protein zeta)
- ATP5F1B (ATP synthase F1 subunit beta)
- RAB10 (RAB10, member RAS oncogene family)
- SPAG9 (sperm associated antigen 9)
- APLP2 (amyloid beta precursor like protein 2)
- ACTR2 (actin related protein 2)
- HSPH1 (heat shock protein family H (Hsp110) member 1)
- CBX3 (chromobox 3)
- PDIA6 (protein disulfide isomerase family A member 6)

Gene list: Zileuton_NCI-H23
Zileuton perturbation in NCI-H23 cell line (Tahoe Therapeutics)
